# CPC014 HA1E 6H-BRD-U64289953-10.0

Organism: Homo sapiens
Source: Enrichr library LINCS L1000 Chem Pert
Set type: genes differentially expressed after treatment with a drug or compound
Resource: https://clue.io/

Up-regulated or higher (42):
AAK1 ACP5 ANKMY1 ANKRD10 APC2 APMAP APRT ATAD2 BMP3 CDC14A CDC14B DNAJC6 DNMT1 DNTTIP2 DSG2 DTNB ENPP1 ERG28 FOXC2 GBE1 GPC1 HLA-DRA IFT122 KCNA6 KCNK5
LHX1 LSM14A MVP NAXD NOLC1 NOTCH1 NRF1 PRKCQ PSMG1 PTK2B RETREG2 SFRP1 TFDP1 TP53BP1 VPS28 ZWILCH ZWINT

Down-regulated or lower (41):
DRAP1, F11R, HRH3, BEX4, BAHCC1, HLF, NFIL3, FKBP4, NTRK2, ARHGAP25, CUL5, ERG, NOP14-AS1, HDGFL3, HTR5A, CFAP68, CLDN7, DHX29, BBIP1, XBP1, AKR1C1, CACNA1I, KLHL22, ITGA2B, DPY19L2P2,
HLA-DRA, ANGPT2, HFE, CCL5, GNAS, TSKU, ATP2B2, BEND5, AOX1, ASGR1, FBLN2, EHMT1, BCL3, BIRC3, MELK, MTCL1
